# CPC020 HA1E 6H-BRD-K35573744-10.0

Organism: Homo sapiens
Source: Enrichr library LINCS L1000 Chem Pert
Set type: genes differentially expressed after treatment with a drug or compound
Resource: https://clue.io/

Up-regulated or higher (38):
AKAP9, BID, HSPH1, ANKRD36BP2, ZNRF4, PTK2B, CCR9, POLD4, CEP104, SYNGR3, CD4, SLC27A3, CCL25, PPP1R14B, BCAR3, CHORDC1, LSM14A, GAPDH, NRF1, RALGDS, ANK2, BMP3, ZP2, ANKRA2, ZNF839,
C5, POLR1HASP, ZNF84, CDC14B, FASTKD5, FRMPD4, CNTN1, ITPR2, ASAP3, ZPBP, MELK, MAU2, DNAH3

Down-regulated or lower (55):
COL11A1, KNG1, KIF3B, ATXN7L1, ATOSB, PGRMC1, PSMD9, BIRC3, PPIB, ATG9A, TP53BP1, PPID, WNT7A, FUT9, KIR3DL1, HUNK, ATXN10, ACOX1, IQCH, CYP51A1, CPA2, PTPN13, FOXD2, ARID5B, COX7C,
ADD3, FAM135A, ABCC6, SMYD3, TIMCC, CACNG2, PAX8, CERS4, ADRA2B, GTF2H2B, XBP1, ITM2B, WASHC3, HUS1, WSB2, COPS8, ASPH, HBS1L, CCDC81, ABHD2, ADCK2, CLDN7, ATXN2L, AOAH, MIS18A,
FAM234B, ACO2, ILF3, HCG4B, PTPRJ
